Organism: Homo sapiens
Source: Enrichr library LINCS L1000 Chem Pert
Set type: genes differentially expressed after treatment with a drug or compound
Resource: https://clue.io/

Up-regulated or higher (186):
KDELR1 GLRX RNMT NCAM1 RNF167 FOLR1 AKAP12 GULP1 TSPAN13 OLA1 RB1CC1 RUVBL2 PROM1 CRABP1 MXI1 PLA2G15 LTBP1 CAV1 TXNRD1 SLC5A6 VWA5A IER3 RHOV AKR1C2 JUN
PCDH9 NHERF1 PIEZO2 CASP7 CHMP1B YBX3 CHST15 ATF3 NR2F2 AKR1B10 G6PD OSR2 REG1B ARHGAP29 CLC PPP3CA KIF5C PLAC8 OLFML2A TTC9 AREG DHDDS MTUS1 TPD52 F12
EPHX1 CYP1B1 ALDOC H1-2 ASPH WFS1 ADGRG2 RTN2 ACKR3 ITM2A SKAP2 MKNK2 IMPA2 TUBB2B GSR HEBP1 MAN1A1 CFD AAMDC ALDH3A2 PLIN2 PDPK1 NOTCH2 RPS6KA1 H2BC12
SGCE UCP2 CDKN1A NEBL CCNG2 BLVRB PMAIP1 LBH SPINK2 CITED2 GNAL ATP1B1 LIPA MYO1B CAMK2N1 RAB11FIP1 EFHD1 OAT PLAAT3 CYP26B1 PSPH MMD RUBCNL FOXO4 SELENOP
SULT1A1 SLC1A1 AKR1C1 TNNT1 JAK1 REEP1 CAV2 CA2 CD55 DEPP1 EFNB2 H1-0 GRK5 ADH1B HOXA5 ADRB2 PRR7 KHDRBS3 ASMTL REG1A AKR1C3 TUBB2A JAG1 PTGER4 AGT
TAC1 KIAA0040 MAPT OPN3 CEBPB CEMIP AMFR YES1 TFPI CPD CX3CR1 ADAMTS5 LGMN HEY1 KRT7 RPS21 PEG10 TIMP3 AHNAK2 NOSIP RGS2 BCL11B DDIT4 RTN3 RIMS3
RAPGEF2 TKT GDF15 CXADR CALCA EPB41L2 NPC1 GLO1 PLK2 BAMBI CD36 SERTAD2 FYN SLC30A1 JARID2 METRN PRKAR2B AGTPBP1 IDS LEPROTL1 TPD52L1 STOM MTA1 FCGBP EREG
IGHM PLAAT4 NFIL3 TCEA2 TCF7L2 TIPARP TCTA SPEN VAT1 ABCG2 EDNRB

Down-regulated or lower (146):
- AMIGO2 (adhesion molecule with Ig like domain 2)
- TGFB1I1 (transforming growth factor beta 1 induced transcript 1)
- MAFF (MAF bZIP transcription factor F)
- CBS (cystathionine beta-synthase)
- PGM1 (phosphoglucomutase 1)
- GBP1 (guanylate binding protein 1)
- SORBS3 (sorbin and SH3 domain containing 3)
- IGL (immunoglobulin lambda locus)
- QPCT (glutaminyl-peptide cyclotransferase)
- JAM3 (junctional adhesion molecule 3)
- SERPINA1 (serpin family A member 1)
- RGS4 (regulator of G protein signaling 4)
- GRB10 (growth factor receptor bound protein 10)
- CNPY2 (canopy FGF signaling regulator 2)
- NFKBIA (NFKB inhibitor alpha)
- CEP15 (centrosomal protein 15)
- GUSBP11 (GUSB pseudogene 11)
- EGF (epidermal growth factor)
- HSPA2 (heat shock protein family A (Hsp70) member 2)
- CD58 (CD58 molecule)
- MICALL1 (MICAL like 1)
- CKAP4 (cytoskeleton associated protein 4)
- WSB2 (WD repeat and SOCS box containing 2)
- FBN1 (fibrillin 1)
- FIS1 (fission, mitochondrial 1)
- PTX3 (pentraxin 3)
- MTHFD2 (methylenetetrahydrofolate dehydrogenase (NADP+ dependent) 2, methenyltetrahydrofolate cyclohydrolase)
- CXCL11 (C-X-C motif chemokine ligand 11)
- MARCKS (myristoylated alanine rich protein kinase C substrate)
- CCL18 (C-C motif chemokine ligand 18)
- IGKC (immunoglobulin kappa constant)
- DST (dystonin)
- HDGFL3 (HDGF like 3)
- CTSO (cathepsin O)
- SLC2A10 (solute carrier family 2 member 10)
- CALB1 (calbindin 1)
- MANSC1 (MANSC domain containing 1)
- KRT14 (keratin 14)
- PSMB8 (proteasome 20S subunit beta 8)
- NT5DC2 (5'-nucleotidase domain containing 2)
- DPYSL3 (dihydropyrimidinase like 3)
- AGA (aspartylglucosaminidase)
- H2BC8 (H2B clustered histone 8)
- SPAG7 (sperm associated antigen 7)
- NIBAN1 (niban apoptosis regulator 1)
- AUTS2 (activator of transcription and developmental regulator AUTS2)
- DOCK10 (dedicator of cytokinesis 10)
- CXCL10 (C-X-C motif chemokine ligand 10)
- COL6A1 (collagen type VI alpha 1 chain)
- IFI27 (interferon alpha inducible protein 27)
- C7 (complement C7)
- TLCD3A (TLC domain containing 3A)
- NREP (neuronal regeneration related protein)
- CCNB2 (cyclin B2)
- SEMA4A (semaphorin 4A)
- JCHAIN (joining chain of multimeric IgA and IgM)
- SELE (selectin E)
- YWHAE (tyrosine 3-monooxygenase/tryptophan 5-monooxygenase activation protein epsilon)
- ACAT2 (acetyl-CoA acetyltransferase 2)
- BHLHE41 (basic helix-loop-helix family member e41)
- COL6A2 (collagen type VI alpha 2 chain)
- UFC1 (ubiquitin-fold modifier conjugating enzyme 1)
- ENTPD1 (ectonucleoside triphosphate diphosphohydrolase 1)
- FGFR3 (fibroblast growth factor receptor 3)
- MSRA (methionine sulfoxide reductase A)
- COL5A2 (collagen type V alpha 2 chain)
- PLBD1 (phospholipase B domain containing 1)
- PLPP3 (phospholipid phosphatase 3)
- TCEAL4 (transcription elongation factor A like 4)
- TRIM29 (tripartite motif containing 29)
- FAIM (Fas apoptotic inhibitory molecule)
- GRIA2 (glutamate ionotropic receptor AMPA type subunit 2)
- PDGFC (platelet derived growth factor C)
- GREB1 (growth regulating estrogen receptor binding 1)
- COL1A2 (collagen type I alpha 2 chain)
- GSAP (gamma-secretase activating protein)
- PLK1 (polo like kinase 1)
- CNDP2 (carnosine dipeptidase 2)
- ZMYND11 (zinc finger MYND-type containing 11)
- TP53 (tumor protein p53)
- ADI1 (acireductone dioxygenase 1)
- GBE1 (1,4-alpha-glucan branching enzyme 1)
- TRAF1 (TNF receptor associated factor 1)
- MOK (MOK protein kinase)
- COMT (catechol-O-methyltransferase)
- LCN2 (lipocalin 2)
- HACD1 (3-hydroxyacyl-CoA dehydratase 1)
- EIF5A (eukaryotic translation initiation factor 5A)
- PLP2 (proteolipid protein 2)
- KRT5 (keratin 5)
- COPS7A (COP9 signalosome subunit 7A)
- ID4 (inhibitor of DNA binding 4)
- TUSC3 (tumor suppressor candidate 3)
- LY6D (lymphocyte antigen 6 family member D)
- P4HTM (prolyl 4-hydroxylase, transmembrane)
- ESR1 (estrogen receptor 1)
- AOC1 (amine oxidase copper containing 1)
- CDC42EP3 (CDC42 effector protein 3)
- IGLL3P (immunoglobulin lambda like polypeptide 3, pseudogene)
- FOSL1 (FOS like 1, AP-1 transcription factor subunit)
- ECT2 (epithelial cell transforming 2)
- TPM1 (tropomyosin 1)
- C2CD5 (C2 calcium dependent domain containing 5)
- MDK (midkine)
- TNFAIP2 (TNF alpha induced protein 2)
- DLK1 (delta like non-canonical Notch ligand 1)
- ALDH5A1 (aldehyde dehydrogenase 5 family member A1)
- ARMCX2 (armadillo repeat containing X-linked 2)
- LOX (lysyl oxidase)
- FOXM1 (forkhead box M1)
- SPAG4 (sperm associated antigen 4)
- EFS (embryonal Fyn-associated substrate)
- IGLJ3 (immunoglobulin lambda joining 3)
- TIMELESS (timeless circadian regulator)
- DKK1 (dickkopf Wnt signaling pathway inhibitor 1)
- RCN1 (reticulocalbin 1)
- XBP1 (X-box binding protein 1)
- TNS3 (tensin 3)
- APOBEC3B (apolipoprotein B mRNA editing enzyme catalytic subunit 3B)
- XIST (X inactive specific transcript)
- PFKL (phosphofructokinase, liver type)
- CCL2 (C-C motif chemokine ligand 2)
- FARP1 (FERM, ARH/RhoGEF and pleckstrin domain protein 1)
- PPIC (peptidylprolyl isomerase C)
- MSMB (microseminoprotein beta)
- CBR3 (carbonyl reductase 3)
- RTP4 (receptor transporter protein 4)
- CRELD2 (CRELD disulfide isomerase 2)
- NNT (nicotinamide nucleotide transhydrogenase)
- EPHA3 (EPH receptor A3)
- CFLAR (CASP8 and FADD like apoptosis regulator)
- PDLIM1 (PDZ and LIM domain 1)
- KEAP1 (kelch like ECH associated protein 1)
- S100A2 (S100 calcium binding protein A2)
- C6orf62 (chromosome 6 open reading frame 62)
- ZWINT (ZW10 interacting kinetochore protein)
- CXCL9 (C-X-C motif chemokine ligand 9)
- P3H2 (prolyl 3-hydroxylase 2)
- LOXL1 (lysyl oxidase like 1)
- FKBP11 (FKBP prolyl isomerase 11)
- KRT17 (keratin 17)
- KLK11 (kallikrein related peptidase 11)
- ECPAS (Ecm29 proteasome adaptor and scaffold)
- ACAA1 (acetyl-CoA acyltransferase 1)
- GJA1 (gap junction protein alpha 1)
- HDDC2 (HD domain containing 2)

Gene list: LJP008 HA1E 24H-rocilinostat-10
